# GSE190384,GSE190386 0 V 8 FULVESTRANT HUMAN

Organism: Homo sapiens
Source: Enrichr library RummaGEO DrugPerturbations 2025
Set type: genes differentially expressed after treatment with a drug or compound
Resource: https://rummageo.com/

Up-regulated or higher (625):
KPNA6, FBXW8, ESD, RBM23, ADPRS, CLASRP, ZMYM4, ADGRA3, FUCA1, PCDH9, NCDN, PEF1, NPHP4, DNAJB6, FAM171A2, LAPTM4B, MTHFR, PDPK1, TRAPPC6A, HPCAL1, GTPBP1, MBOAT7, HNRNPA2B1, TIMM8A, IGFBP4,
PPTC7, WRAP73, SGO1, MIPOL1, IRS2, JAGN1, PPP1R13L, HDAC2, RPS21, PPP4C, CCNB2, PPP1R12A, ADGRB2, CSNK1E, CDC50A, SOX4, EIF2S1, ERBB2, RRP7A, FAM193A, RPL29, DCPH1, CLIC1, EIF3I, CTPS2,
CALR, ZBTB17, RNASEH2A, RAD21, ZCCHC17, SARAF, MCM7, PRKCA, REEP4, C12orf43, OGA, METTL21A, TIMM9, ICMT, GARS1, CXorf38, REPIN1, SAMD12, SPG21, PHLDA1, U2AF1, UBE2S, KCTD15, CACUL1, PSMC6,
SELENOO, RMDN1, NADK, EVA1B, PI4K2A, INO80E, THRAP3, PICALM, OCIAD1, POLR1G, PSMB2, TOP2B, CYRIB, EPPK1, AKAP17A, SMURF2, METRNL, CARM1, TLE2, SMAD6, NPNT, RBM14-RBM4, MIB1, BICDL1, TMCO4,
ITGB4, JOSD2, NT5DC1, ZFP36L2, TMEM238, TMEM200B, SAMD4A, ZBTB6, TBCD, H2AX, AMDHD2, CSNK1D, RAI1, PPM1A, RTL5, SLC25A23, BTBD2, FNDC5, KIF18B, DSG2, SYNCRIP, RAB35, COPB2, SF3B5, ECD,
ANAPC16, SEC23A, RMP64, ZNF3, RPS4X, PEX10, CD99, PPL, DTNA, RNF207, NOP10, HYOU1, NSDHL, RHEB, ANXA7, PTPRA, SYAP1, AKR1B10, DMAC2, SPINT2, LSM12, DDX17, SRSF10, VARS1, EIF3C,
RPL28, DNAJC5, TLE5, SRFBP1, ATP6AP2, CRBN, CA12, PDCD6, GTF2H1, MVB12A, FAM234A, DDX5, ITM2B, PDIA4, UBTF, DCTN5, IPO5, CTXN1, NACA, RNF139, GALK1, SCAMP2, SEPTIN7, SETD5, STK40,
MRPL12, PIM3, ECE1, FAM217B, ESPL1, RCAN3, VASP, HNRNPH2, CTDP1, CAPN1, MYBBP1A, AGO1, TSPYL1, RC3H2, ZNF740, PAQR7, SFTPA2, GMFB, TP73, MTA1, STUB1, XRCC3, BAZ1B, ASPH, EPN1,
EXOSC10, GTPBP3, OTUD3, YWHAG, DAZAP1, AP3D1, RERE, RER1, APP, MTOR, CD24, SPIRE1, GTF2I, PRG2, EXOSC5, EPHB2, SLC35A2, C12orf57, TFF1, MID1IP1, GNA11, FAM120B, TRAPPC3, CETN2, PTPN3,
PFKL, TMEM160, HERPUD2, MPLKIP, HPS6, GTF2F1, RPL36, NECAP2, CAPNS1, PTPRU, KIAA0319L, YBX3, SNRPD2, PPP1R9B, ANKRD54, MIF4GD, RPS29, SMARCE1, DDX28, RBIS, CBX6, CDCA3, TRAPPC1, GNB1, MAP2K2,
SAMD4B, AGRN, GET1, VHL, BCL9L, TNIP2, RPL11, ADCK2, PNISR, LSM2, MRPS22, RB1, SKI, HIP1R, MGAT4B, PEX14, TGIF2, RHOT2, NPEPPS, DIAPH3, COL12A1, PPP1R3F, SAFB, ID2, COMT,
WWC3, SRPRB, SMUG1, UBA1, SLC25A6, NDUFA1, LONP1, GEMIN8, DDX3X, SEZ6L2, SNRNP70, THEM6, DPY19L4, CINP, GALNT1, ARMC1, STK17B, ZNF627, TNFRSF25, PRKX, FOXA1, ID3, ILRUN, PSMA7, LOC102724560,
EIF3L, GET3, CBX5, AEN, PEX2, FAM110B, LRATD2, MYL12A, MRPS34, RPSA, ITM2C, UBE2H, PPP2R3B, XPOT, MBOAT2, GRN, DKC1, PTMA, ARF6, CTDSPL, CKAP2, LARP4, HPS5, EEF1A2, GADD45GIP1,
HSF1, ZC3H3, DAAM1, NDUFAB1, CEP95, CYB5R3, MICOS13, CSK, NFKBIA, RPS26, CDK11B, RPS20, MOGAT1, AGO3, TLK2, HNRNPR, UBB, C6orf47, LSM4, VEZF1, TSPYL5, WDR13, ASF1B, LUZP1, SLC39A6,
KCTD5, NIPAL3, ZSCAN21, DEMA1, LMTK2, NDRG1, USP48, RARG, PLEKHG5, YJU2B, PYM1, RPS19, RPL18, GCH1, GTF2A2, RPL37A, GRAMD1A, ITGB1BP1, DYNLRB1, MRPS16, ZBTB40, RPL6, ZFAND3, EPHA2, ZC3H13,
TRA2B, HMGN1, PRPF19, TFF3, RNF157, YWHAQ, ATG3, PAF1, KDM1A, LRRC47, PXDN, THUMPD3, NACC1, ASAP1, PYGL, RNF4, NCKAP1, MYO1E, SLC66A1, CLUH, AAAS, MAP7D1, GNPDA1, GPR157, MED18,
KBTBD6, CASZ1, UPK3B, SPOP, KLF16, PCSK1N, DECR1, SLC19A1, SLC25A1, PDCD7, PGLS, SPRYD3, GEMIN7, PPP1R37, MNMIP1, WIPI1, ARL8B, TPBG, YES1, DNAJB1, RPL17-C18orf32, CTDNEP1, LPIN2, CNOT3, CHMP4B,
MICOS10-NBL1, TPM1, VBP1, RAB12, EOGT, GIT1, CBX3, EIF3E, MSL1, DCAF12, PDCL, ARRB2, RANBP1, ISOC2, TRIM8, MTPN, TRNAU1AP, MREG, LDB2, PHACTR4, PRKCSH, APLP2, PTGES3, MAPK1IP1L, CABLES1,
DDX39A, PABPC1, MRRF, STAP2, STT3B, TPM4, SIAH2, RBM39, PPIB, CRK, RPL13A, SYNGR2, MAVS, PSMA3, MRPS35, BUD23, PRKAR1A, EXTL3, BST2, TPT1, DNAJC9, NIN, ESYT2, SDC2, TAF4,
RPL36A, LSM14B, YIPF3, SUMF1, CRTC1, SLC25A19, RBM26, NCLN, BCOR, HSP90AA1, NCAPD2, E2F5, APPBP2, ZNF787, PUM1, UBXN4, IMPDH2, CLSTN1, CDK11A, EIF4B, PRKDC, TACO1, LSM14A, SMIM44, ASMTL,
INTS15, PPP4R3A, PHF20L1, GREB1, PRELID3B, GNPNAT1, SUPT6H, LENG1, COPG2, SAR1A, TMEM51, LAGE3, CDIPT, TRIQK, ESRP1, CDC42EP4, ANXA2, TBCB, RPL18A, ERO1A, PCLAF, TMEM39B, MED24, SLC25A33, TEF,
GPC6, ALKBH4, ADGRL1, RPL15, CSNK2B, AKT1, CDC42BPB, SESN2, OS9, SAAL1, ARID2, INO80C, NDFIP2, RASSF3, RPL4, CTSA, MARCKS, OGFOD2, RBMX, CLPX, ALDH4A1, ACTR6, ZIC3, PLEKHH3, SLC1A5,
CLDN3, TRPC4AP, MRPL30, LRP3, HMGN2, ATF4, ZNF394, KRR1, DNAJC4, LSM10, TMC4, VPS37B, TXN2, HMG20B, CYB5A, RPL14, VAPA, PRNP, EFR3A, MBTPS2, UNK, GTPBP8, MFAP2, RBM3, CACNG4,
CYB561, MED14, EEF2, C9orf152, SLC35E2B, TRABD, SUDS3, PDIK1L, CCDC22, APOOL, CHD6, MEGF6, BCKDHA, NAP1L1, EEF1D, DUS2, RPL30, HACD3, RTL10, PPP1CC, HPCA, BLOC1S3, NBPF1, OAZ2, HR,
PRKCZ, BOP1, SRRM1, SAFB2, JUND, RPS16, RPP25, FAM131C, RNF138, UQCR11, MCM6, USF2, GAREM1, ZNF362, ATP5MF, ZNF24, ZHX1, RTN4, ACOT7, RPL3, SULF1, RBM5, ZDHHC12, SSU72, SLC25A37

Down-regulated or lower (1640):
ABCA3, ABCA7, ABCC5, ABCE1, ABHD18, ABTB2, ACAD8, ACAD9, ACADS, ACADVL, ACCS, ACD, ACLY, ACO2, ACOD1, ACSF2, ACSF3, ACTL6A, ACTL8, ACTR3, ACVR1, ADGRG1, ADH5, ADIPOR1, ADISSP,
ADO, AFF4, AFG2A, AGAP1, AGAP3, AGFG2, AIFM2, AIRIM, AJM1, AK1, AKAP1, AKIRIN1, AKNA, AKT1S1, AKT2, ALDH16A1, ALDH3B2, ALG3, ALG5, ALKBH2, ALKBH3, AMFR, AMIGO2, AMZ1, ANAPC11,
ANAPC15, ANAPC2, ANAPC7, ANKFY1, ANKRD13A, ANKRD16, ANKRD18A, ANKRD39, ANKRD50, ANKS1A, ANO6, ANP32A, ANXA11, ANXA5, AP1G1, AP1M2, AP2A1, AP2M1, AP2S1, AP3B1, AP3S2, AP4S1, AP5B1, AP5Z1, APEX2,
API5, APMAP, APRT, AQP3, ARAF, ARF3, ARFGAP1, ARFGEF2, ARHGAP19, ARHGAP45, ARHGEF17, ARHGEF38, ARHGEF5, ARL5A, ARLN, ARMC5, ARPC5, ASB13, ASPSCR1, ATF5, ATF7, ATF7IP2, ATG101, ATG13, ATG2A,
ATG4D, ATIC, ATMIN, ATN1, ATP13A3, ATP2C1, ATP5F1A, ATP5MC2, ATP5MG, ATP6V0A1, ATP6V0D1, ATP6V0E1, ATP8A2, ATP8B1, ATP8B4, ATP9A, ATRX, ATXN7, AURKA, AXIN1, B3GALT6, B3GNT9, BAG1, BAG2, BAG3,
BAIAP2, BANF1, BASP1, BBS7, BCKDK, BCL3, BCL7A, BCL7C, BDH1, BEND7, BFAR, BIRC6, BMP8A, BMP8B, BOD1, BOLA2-SMG1P6, BOLA2B, BORCS8, BORCS8-MEF2B, BPHL, BPTF, BRD1, BRD7, BRD8, BSDC1,
BSG, BSPRY, BTBD7, BTN3A3, BUB1, C11orf24, C11orf98, C12orf76, C14orf132, C17orf114, C19orf12, C1orf122, C1QL1, C1QTNF3, C2CD3, C3orf38, C8orf33, C8orf82, CACFD1, CACTIN, CALM3, CALU, CAMK2G, CAMKK1, CAMKK2,
CAMSAP1, CAMSAP3, CAMTA1, CAP1, CAPRIN1, CASKIN1, CASP9, CBFA2T3, CCDC124, CCDC149, CCDC170, CCDC6, CCDC71L, CCHCR1, CCNA2, CCND1, CCNF, CCNG1, CCNH, CCNI, CCNJL, CCNQ, CCT4, CCT5, CCT6A,
CD151, CD44, CD82, CD9, CD99L2, CDC25A, CDC37, CDC42EP1, CDCA8, CDK1, CDK19, CDK2AP2, CDKN1B, CDPF1, CDR2L, CDT1, CDV3, CEBPB, CEBPZ, CEBPZOS, CENPK, CENPM, CENPW, CEP20, CERS6,
CFAP251, CHAF1A, CHAMP1, CHMP1A, CHMP2A, CHMP5, CHMP6, CHPF, CHURC1, CHURC1-FNTB, CIAO2B, CIC, CIROZ, CISD2, CIZ1, CKLF, CLDN4, CLIP1, CLN6, CLOCK, CLTC, CMC2, CMIP, CMSS1, CMTR2,
CNEP1R1, CNIH4, CNN2, CNOT11, CNOT6, CNOT7, CNPY4, CNTNAP2, COA3, COA4, COASY, COG4, COG8, COIL, COMMD4, COPE, COPG1, COPS7A, COQ10B, CORO1A, CORO1B, COTL1, COX14, COX16, COX17,
COX4I1, CPSF1, CPSF7, CPT1A, CPTP, CRACR2B, CREBZF, CREG1, CSNK1A1, CSNK2A2, CSTF1, CTCF, CTDSP1, CTNNA1, CTNNB1, CTNNBIP1, CTSB, CTSL, CTU1, CTU2, CUL1, CUTA, CWC22, CWC25, CXCL16,
CXXC1, CXXC5, CYB5B, CYB5D2, CYB5R1, CYP2R1, CYP51A1, CYSTM1, DAGLB, DAPK3, DARS2, DAZAP2, DBNDD1, DCAF17, DCAF7, DCUN1D5, DCXR, DDR1, DDTL, DDX19A, DDX41, DDX49, DDX55, DDX56, DELE1,
DENND10, DENND11, DERL1, DERL2, DESI2, DET1, DGAT2, DHFR, DHRS4, DHRS7B, DHTKD1, DHX15, DHX29, DHX33, DIABLO, DIAPH1, DICER1, DIP2B, DIS3L, DLG1, DLG5, DLGAP3, DLX1, DNA2, DNAAF1,
DNAJA2, DNAJC11, DNALI1, DNMT1, DNMT3A, DNPEP, DPH1, DPM2, DRAP1, DSCC1, DSTYK, DTNB, DUSP14, DUSP7, DUSP8, DVL2, DYM, DYNLL2, DYNLT2B, E2F2, ECHDC3, ECSIT, EDC4, EEA1, EEF1E1,
EFNB2, EFR3B, EGR1, EI24, EIF1AD, EIF2AK2, EIF2B1, EIF2B4, EIF3B, EIF3D, EIF3F, EIF3G, EIF4A2, EIF4A3, EIF4E, EIF4E2, ELMOD2, ELOA, ELP6, EMC8, EMD, EMP2, EMSY, ENO1, ENTPD6,
EOLA1, EOLA2, EP400, EPB41, EPB41L1, EPB41L5, EPC2, EPCAM, EPHA10, EPHB4, EPN2, EPS8L1, EPS8L2, ERBB4, ERBIN, ERCC3, ERCC8, ERGIC1, ERMP1, ESRRA, EVPL, EWSR1, EXOC2, EXT2, EYA3,
EZH2, EZR, F12, FADD, FAM111B, FAM13B, FAM162A, FAM177A1, FAM193B, FAM219A, FAM234B, FAM43A, FAM8A1, FANCF, FANCI, FBH1, FBL, FBRSL1, FBXL15, FBXO27, FBXO32, FBXO7, FBXW11, FBXW7, FCN3,
FDFT1, FDPS, FDX1, FECH, FEN1, FEZ2, FHAD1, FHIP1A, FIBP, FITM2, FJX1, FKBP10, FKBP1A, FLII, FLNB, FLT4, FMR1, FN3KRP, FNBP4, FOXD1, FOXH1, FOXM1, FTH1, FTSJ3, FUBP3,
FUCA2, FUS, FUZ, FXN, FXR1, FYTTD1, G3BP1, GABRD, GADD45B, GAK, GALM, GALNT3, GANAB, GAPDH, GATA3, GATAD1, GATB, GATD1, GATD3, GBA1, GBA2, GCN1, GCSH, GDF11, GDI2,
GEMIN5, GFOD2, GHITM, GID8, GIN1, GINS1, GINS2, GIT2, GKAP1, GLG1, GLI4, GLO1, GLRX5, GLTP, GLYR1, GMIP, GMPPA, GMPS, GNAQ, GNL2, GNL3L, GOLGA3, GOLM1, GORASP2, GOT2,
GPAA1, GPATCH11, GPN2, GPR3, GPT2, GRAMD4, GRB14, GRIK3, GRK2, GSE1, GSK3B, GSR, GTF2F2, GTF2H3, GTF2H4, GTF3C2, GTPBP4, GXYLT2, H1-10, H1-2, H2AZ1, H2BC9, H3-3B, HACL2, HAPSTR1,
HARS1, HAUS1, HAUS4, HAUS7, HCFC1, HCN2, HDAC1, HDDC2, HDGFL2, HDIP1, HDLBP, HEATR5A, HEATR5B, HEATR6, HECTD4, HELZ, HES4, HEYL, HFE, HGH1, HID1, HIKESHI, HINFP, HINT1, HLA-C,
HMCES, HMGCL, HMGN4, HMGXB3, HNRNPA3, HNRNPAB, HNRNPF, HNRNPH3, HNRNPK, HNRNPLL, HNRNPM, HOMER3, HOXB13, HOXB7, HOXC13, HOXD1, HSD17B12, HSDL1, HSPA1A, HSPA4L, HSPA5, HSPA8, HSPB1, HSPD1, HSPH1,
HTATIP2, HTATSF1, IARS1, IDH3A, IDI1, IFI30, IFRD1, IFT70A, IFT70B, IGFBP2, IL13RA1, IL18BP, IMMP2L, INPP4B, INPP5B, INPPL1, INTS12, INTS5, INTU, IPO4, IQCE, IQGAP1, IQSEC1, IRF2BP1, IRGQ,
IRX3, IRX5, ISG15, ISOC1, ISYNA1, ITFG1, ITGA6, ITGAV, ITGB5, ITPR3, JADE1, JMJD6, JUP, KANSL1, KARS1, KAT2A, KCNC3, KCNH8, KCNK1, KCNK12, KCNN4, KCTD11, KCTD13, KCTD20, KDF1,
KDM2A, KDM5B, KHNYN, KIAA1143, KIAA1191, KIF11, KIF12, KIF1A, KIFBP, KLF10, KLHDC4, KLHL5, KMT2A, KMT2E, KRABD5, KRT18, KRT19, KRT8, KRT80, KRT81, KRTCAP3, LAMP1, LAMTOR4, LARP1, LARP1B,
LARS1, LATS1, LCOR, LDLRAP1, LDOC1, LEMD2, LETMD1, LFNG, LHFPL5, LHPP, LIAS, LIMD1, LIMS4, LIN7C, LLGL2, LMAN2, LMBR1L, LMNA, LMX1B, LNPK, LNX2, LONP2, LPAR2, LPCAT2, LRCH4,
LRFN4, LRIG3, LRP10, LRRC14, LRRC20, LRRC45, LRRC58, LRRC59, LRRC75B, LRSAM1, LSG1, LSM11, LSM7, LTBP1, LTBP3, LTBR, LYPLA2, LYRM2, LYSMD3, MACF1, MACO1, MACROD1, MAGED2, MAGT1, MALL,
MAMLD1, MANBAL, MANEAL, MAP3K2, MAP3K3, MAP4K2, MAPK13, MAPK14, MAPK9, MAPKAP1, MAPKAPK5, MAPRE3, MARCHF7, MARCKSL1, MARS1, MAST3, MATK, MB, MBD5, MBLAC1, MBLAC2, MBTPS1, MCCC2, MCM10, MCM5,
MCM7, MCRS1, MCUR1, MDH1, MDH2, MDK, MDM2, MEAF6, MECP2, MED10, MED12, MED22, MEGF8, MEST, METAP1, METTL13, METTL15, METTL16, METTL23, METTL26, METTL8, METTL9, MEX3A, MEX3D, MFAP3,
MFHAS1, MFSD11, MFSD2A, MFSD6, MGRN1, MICOS10-NBL1, MIEN1, MIIP, MIMS1, MIS12, MISP, MIX23, MKRN1, MLLT6, MLPH, MLST8, MMGT1, MMP15, MMP23B, MNT, MON1B, MORC2, MORF4L2, MPPED2, MRFAP1,
MRM2, MRPL1, MRPL18, MRPL21, MRPL36, MRPL4, MRPL40, MRPL41, MRPL49, MRPL51, MRPL52, MRPS34, MRS2, MSH2, MSH6, MSI1, MSL3, MSRA, MSTO1, MTCH1, MTG1, MTG2, MTHFD1, MTLN, MTMR4,
MTSS2, MTX1, MTX2, MVD, MXD3, MYADM, MYCBP, MYCBP2, MYH10, MYH9, MYO18A, MYO1D, MYT1, MZT2B, N4BP1, N4BP3, NAA15, NAA25, NAAA, NABP2, NACC2, NADK2, NAGA, NAGLU, NAP1L4,
NAPSA, NAT9, NBPF10, NCAPD3, NCBP2, NCBP2AS2, NCBP3, NCOA3, NCOR1, NCOR2, NDFIP1, NDOR1, NDUFAB1, NDUFAF2, NDUFAF7, NDUFAF8, NDUFB5, NDUFC1, NDUFC2, NDUFS5, NDUFV1, NEB, NECAB2, NECTIN1, NEDD4,
NEIL2, NEK3, NEK5, NEK8, NELFB, NETO2, NFATC2IP, NFE2L2, NFKB1, NHERF2, NHP2, NHSL3, NIP7, NIPAL2, NKRF, NLRC3, NMD3, NME1, NOAZFP, NOC2L, NOL3, NOL7, NOMO3, NONO, NOPCHAP1,
NOVA1, NOXO1, NPEPL1, NPM1, NPR2, NPRL3, NR2F2, NR3C1, NRARP, NSA2, NSD1, NSD3, NSF, NSRP1, NT5C, NT5M, NTAQ1, NUAK1, NUCKS1, NUDC, NUDT19, NUDT4, NUDT4B, NUP153, NUP155,
NUP205, NUP58, NUP85, NUPR1, NUTF2, NXPE3, NXPH4, OBSL1, OFD1, OGDH, OLFM1, ORMDL2, OSBP2, OSBPL7, OSGIN1, OTUB1, OTUD4, OTUD5, OVCA2, P2RY6, P3H4, P4HA2, P4HB, PABIR1, PABPC4,
PADI3, PAFAH1B2, PAFAH1B3, PAIP1, PAIP2, PAK4, PALLD, PAQR4, PARD6A, PARL, PATZ1, PCDH1, PCDHB14, PCDHGC3, PCGF2, PCNP, PCNX2, PCTP, PCYT1A, PCYT2, PDCD2, PDE3B, PDE6D, PDF, PDHA1,
PDLIM1, PDPK1, PDRG1, PDS5A, PERM1, PES1, PET100, PEX16, PFDN1, PGP, PGPEP1, PGRMC1, PHAF1, PHF1, PHF10, PHLDA2, PHLPP1, PIEZO1, PIH1D1, PIK3R1, PINX1, PITPNC1, PITX1, PKD1, PKP4,
PLAGL2, PLCG1, PLD2, PLEKHA7, PLEKHG3, PLEKHG6, PLEKHJ1, PLK2, PLLP, PLXND1, PMEPA1, PNKP, PNPLA2, POC1A, POC1B, PODXL2, POLE, POLGARF, POLR1D, POLR2B, POLR2E, POLR2H, POLR2L, POLR3A, POLR3G,
POLR3H, PON2, POP5, POP7, PPAN-P2RY11, PPCDC, PPFIA1, PPIC, PPIE, PPIF, PPIL1, PPIP5K2, PPM1B, PPP1CA, PPP1CB, PPP1R10, PPP1R16A, PPP1R3D, PPP1R7, PPP2CA, PPP2R1A, PPP2R5E, PPP3CA, PPP6C, PPP6R1,
PRDM11, PRDM16, PRDM2, PRDX5, PRELID1, PREPL, PRKAR2A, PRKD2, PRKD3, PRMT1, PRMT2IP, PRMT3, PRMT5, PRMT9, PROC, PRORP, PROSER2, PRPSAP1, PRR13, PRR36, PRXL2A, PSMA4, PSMA6, PSMB3, PSMC3,
PSMC3IP, PSMD11, PSMD12, PSMD14, PSMD6, PSMD9, PSME4, PTAFR, PTAR1, PTGR3, PTOV1, PTP4A1, PTPRE, PTTG1, PUF60, PURA, PUSL1, PVR, PWWP2A, PYCARD, PYCR1, PYDC1, QARS1, QNG1, R3HDM1,
R3HDM2, R3HDM4, RAB14, RAB15, RAB17, RAB1A, RAB1B, RAB25, RAB26, RAB40C, RAB42, RAB43, RAB4A, RAB5IF, RAB7A, RACGAP1, RACK1, RAD50, RAD9A, RAI14, RALGDS, RAN, RANGAP1, RAP1GAP, RAPGEFL1,
RARA, RARS2, RAVER1, RB1CC1, RBBP4, RBM10, RBM14-RBM4, RBM25, RBM34, RBM38, RBM45, RBMX2, RCE1, RDX, RECQL4, REEP6, RELT, RETREG3, REX1BD, REXO2, RFC3, RFWD3, RFXANK, RGL2, RGPD1,
RGPD6, RGS3, RHNO1, RHOBTB3, RHOD, RHOF, RIC8A, RILPL1, RIMKLB, RIPK1, RIPK2, RMND5B, RNF123, RNF126, RNF145, RNF168, RNF208, RNF216, RNF43, RNF44, RNF5, RNF6, RNMT, RNPS1, RPL10A,
RPL12, RPL26L1, RPL27A, RPL35A, RPL37, RPL39L, RPL7A, RPL7L1, RPL9, RPLP2, RPN1, RPN2, RPP21, RPS10, RPS14, RPS17, RPS2, RPS3A, RPS6KA2, RPS6KB1, RPS9, RRAD, RRAGB, RRAGC, RRM1,
RRP36, RSL1D1, RSL24D1, RTF2, RTL8B, RTL8C, RTN3, RTN4RL1, RUNDC1, RUSC1, RUSF1, S100A9, S100PBP, SALL4, SAMD11, SAP18, SAP30BP, SAP30L, SARNP, SART1, SBNO1, SBNO2, SC5D, SCAF1, SCAF4,
SCAND1, SCAP, SCARB2, SCD, SCYL1, SDF2, SDR39U1, SEC22B, SEC24D, SEC31B, SEC61A1, SEC61B, SELENOH, SELENOI, SELENOT, SELENOW, SEPHS1, SEPSECS, SEPTIN2, SEPTIN3, SERF1A, SERF2, SERP1, SETD1B, SETD7,
SF3A1, SF3A3, SF3B1, SF3B3, SFXN1, SGCB, SH2D5, SH3D19, SHISA5, SIAH1, SIL1, SIMC1, SINHCAF, SIPA1L1, SIRT7, SKAP2, SLC10A3, SLC12A2, SLC16A7, SLC19A1, SLC20A2, SLC22A31, SLC22A4, SLC25A14, SLC25A16,
SLC25A22, SLC25A39, SLC25A44, SLC26A2, SLC27A2, SLC27A6, SLC29A2, SLC2A4RG, SLC30A3, SLC30A6, SLC35B3, SLC35C1, SLC35F5, SLC38A1, SLC39A13, SLC39A9, SLC44A2, SLC45A1, SLC48A1, SLC4A2, SLC5A2, SLC6A6, SLC6A8, SLC7A1, SLC7A2,
SLC7A5, SLC9A1, SLC9A2, SLX4, SMAGP, SMARCA5, SMARCD1, SMC5, SMG6, SMIM12, SMIM13, SMIM14, SMIM19, SMIM20, SMTN, SND1, SNIP1, SNRPB, SNRPD3, SNTB1, SNU13, SNX11, SNX14, SNX17, SNX18,
SNX2, SNX29, SNX8, SOCS3, SOD1, SOWAHC, SOX12, SPAG9, SPC24, SPDL1, SPHK1, SPINDOC, SPRY1, SPTY2D1, SRCAP, SRD5A3, SREBF2, SRGAP2B, SRMS, SRP9, SRSF3, SRSF5, SRSF6, SRSF7, SS18L1,
SSBP1, SSH2, SSNA1, SSR2, SSR4, SSRP1, ST6GALNAC4, ST6GALNAC6, STAMBPL1, STARD10, STAU1, STC2, STK24, STK32C, STRBP, STRN, STX12, STX16, STX17, STX4, STXBP2, STYXL1, SUMF2, SUPT4H1, SUPT7L,
SURF6, SUSD4, SUSD6, SUZ12, SYNC, SYNGAP1, SYTL1, SYTL2, SYVN1, TAC4, TAF10, TAF15, TAF1B, TAF1C, TAF9, TAGLN2, TALDO1, TAPBP, TARBP2, TARS1, TAX1BP1, TBC1D16, TBCA, TBCK, TBK1,
TBL3, TC2N, TCEA3, TCF19, TCF25, TCFL5, TCHP, TCOF1, TCP1, TDG, TEAD4, TEDC2, TEPSIN, TERF2IP, TF, TFAP2C, TFRC, TGFB1, TGFBR3L, THRA, THUMPD1, THYN1, TIAL1, TIGD5, TIGD6,
TIMM50, TIMMDC1, TIMP1, TJP2, TJP3, TK2, TKT, TLCD2, TLK1, TM7SF3, TM9SF1, TM9SF3, TM9SF4, TMEM120B, TMEM132A, TMEM14B, TMEM161B, TMEM165, TMEM181, TMEM183A, TMEM185A, TMEM198, TMEM203, TMEM208, TMEM214,
TMEM216, TMEM234, TMEM267, TMEM38B, TMEM41A, TMEM65, TMEM94, TMEM97, TNFRSF18, TNFRSF1A, TNIP1, TNPO1, TNRC6C, TOMM20, TOMM6, TOP1, TPD52, TPRN, TPX2, TRAF6, TRAF7, TRAPPC2, TRAPPC2L, TRAPPC4, TRAPPC5,
TRIB3, TRIM21, TRIM25, TRIM37, TRIM4, TRIM41, TRIM59, TRIM66, TRIO, TRIT1, TRMT10C, TRMT112, TROAP, TRPT1, TSC22D4, TSEN54, TSG101, TSLIG1, TSPAN14, TSPAN31, TSPAN4, TSPO, TSR2, TSSK3, TTC1,
TTC17, TTC19, TTYH3, TUBB4B, TUBD1, TUG1, TULP3, TULP4, TUT7, TXLNA, TXNL4A, TXNRD1, TYW2, U2SURP, UBE2A, UBE2D2, UBE2D3, UBE2J2, UBE2K, UBE2N, UBE2R2, UBE2V1, UBL3, UBL5, UBQLN1,
UBQLN2, UBR4, UBXN2A, UBXN7, UGDH, UGGT1, UNC119B, UNC13D, UNG, UQCRQ, USB1, USO1, USP13, USP38, USP51, UST, UTP11, UXS1, UXT, VAC14, VAPB, VARS2, VCP, VDAC1, VDAC2,
VKORC1, VMO1, VPS13D, VPS26B, VPS35, VPS36, VPS51, VPS72, VWA1, WAC, WDR26, WDR33, WDR55, WDR5B, WDR74, WDR82, WFIKKN1, WHRN, WIPF2, WIPI2, WNT4, WRNIP1, WTAP, XAB2, XBP1,
XPR1, XRCC1, XRCC6, XXYLT1, YARS1, YBX2, YIPF4, YIPF5, YPEL5, YRDC, YTHDF1, YWHAH, YY1AP1, ZBTB1, ZBTB22, ZBTB44, ZBTB8A, ZCCHC7, ZDHHC20, ZDHHC9, ZFAND5, ZFHX3, ZFP41, ZFP64, ZFP91,
ZFPM1, ZFTA, ZFTRAF1, ZMAT2, ZMYM2, ZMYM5, ZNF207, ZNF217, ZNF23, ZNF263, ZNF267, ZNF277, ZNF358, ZNF37A, ZNF385A, ZNF407, ZNF451, ZNF48, ZNF493, ZNF506, ZNF593OS, ZNF618, ZNF646, ZNF652, ZNF668,
ZNF689, ZNF738, ZNF766, ZNF771, ZNF830, ZNF845, ZNF91, ZNG1C, ZNG1E, ZNG1F, ZRANB1, ZSWIM7, ZWINT, ZXDB, ZZEF1

Study: GSE190384, GSE190386
